Gene list: PRDX2
Organism: Homo sapiens
Source: Harmonizome dataset CM4AI KOLF21J CRISPRi Gene Perturbation Atlas
Set type: gene perturbation
Association: gene-gene perturbation associations by differential expression of gene A following perturbation of gene B
Measurement: gene expression by RNA-seq
peroxiredoxin 2. This gene encodes a member of the peroxiredoxin family of antioxidant enzymes, which reduce hydrogen peroxide and alkyl hydroperoxides. The encoded protein plays an antioxidant protective role in cells, and it may contribute to the antiviral activity of CD8(+) T-cells. The crystal structure of this protein has been resolved to 2.7 angstroms. This protein prevents hemolytic anemia from oxidative stress by stabilizing hemoglobin, thus making this gene a therapeutic target for patients with hemolytic anemia. This protein may have a proliferative effect and play a role in cancer development or progression. Related pseudogenes have been identified on chromosomes 5, 6, 10 and 13. [provided by RefSeq, Mar 2013] (NCBI Entrez Gene Database, 7001)

Increased expression (214):
ATP5MGL, NCR3, STARD6, FOSB, PCDHA3, PCDHGB7, F3, ECM1, XKR3, MSX2, CARD6, PRDM7, LRRC56, GALR3, NLRP7, FOXN3, CXorf58, INSL6, NMBR, CASP4, LACC1, KCNJ9, CAMP, CACNA1I, HCRTR1,
CCL5, TNFRSF6B, ADTRP, FGL2, SOX18, DNASE1L3, TNNI2, ZNF467, CSMD3, GDNF, LRRIQ4, CPLX3, RASSF10, SPACA3, ERAP2, SPON2, SLC10A6, C9orf85, NUDT17, LGI1, KYNU, MT1HL1, TRPV3, KCNE4, NOTUM,
MDFIC, GNAT3, USP50, DTNA, LEP, SPINK6, SPATA31H1, C1QTNF9B, ABCC12, TMPRSS6, WDR64, SAG, FOXC1, DOK7, HTR3C, FIMP1, ELOVL3, YIPF7, CTXND1, AKAIN1, MUCL3, GARIN6, GARIN1A, CABCOCO1, CCDC198,
GBP6, DYNAP, ABCB11, CDK5RAP3, COL19A1, SRMS, DNAJC5G, SLC26A4, SERPINA10, BSND, SPAM1, ANGPT4, POMK, IFIT2, LRRC70, XRN1, C1QL2, PRKCA, DMBX1, SACS, THPO, CLDN5, PLIN4, C17orf107, KLF2,
TBC1D10C, TMEM61, ENTPD8, DRD3, PCDHGA3, IL19, ZCCHC12, MAP3K19, ANKRD60, CPSF4L, NGB, APOB, APOD, TMEM132D, KCNA6, CERKL, S100A14, HHATL, P2RX2, LRRK2, SFRP1, CYTH4, CAPSL, CNR2, CNGB1,
SUGCT, FHOD3, GOLGA8O, GSDMA, CSDC2, IGLL1, CTSF, SVOP, SCN9A, OCM, SLC4A8, SLC17A8, HTR1B, FCRLB, IP6K3, ITGAD, ERMN, RNASEL, MMP13, ANGPTL3, PPP1R3G, SLC34A3, TMEM156, C10orf90, KCNH3,
APOL1, KCNJ10, DNAH8, CDCP2, PFKFB3, GALP, DBH, APOA1, ISLR2, TMEM87A, OR14A2, IL17B, CHRM4, POTEJ, ADGRF5, MAGEB17, NRN1L, ZKSCAN2, KRT17, FZD1, CCDC152, SMTNL2, BACH2, LASP1NB, ENTHD1,
POLR2K, RNF41, MAP7, STPG1, ARMC10, RASGRP2, RFC1, PLCD3, IFTAP, HEXD, HEG1, BRPF3, ZNF281, MLF1, PKD2L2, ACP3, ULK3, ICMT, VPS4B, DNAAF9, LRRC51, ONECUT2, METTL1, ANKRD42, STMN1,
SHB, PDCL3, VWA1, SMUG1, NR2E3, CLK1, ZNF747, RPRM, H3C12, MISFA, KAT2A, MMP2, CFLAR, CRYGD

Decreased expression (105):
- ZNF572 (zinc finger protein 572)
- PRDX2 (peroxiredoxin 2)
- DBF4B (DBF4B-CDC7 kinase regulatory subunit)
- CNDP1 (carnosine dipeptidase 1)
- ZC3H7A (zinc finger CCCH-type containing 7A)
- KIF26A (kinesin family member 26A)
- RAP2C (RAP2C, member of RAS oncogene family)
- PDZD11 (PDZ domain containing 11)
- SLC61A1 (solute carrier family 61 member 1)
- FBXW5 (F-box and WD repeat domain containing 5)
- TUSC2 (tumor suppressor 2, mitochondrial calcium regulator)
- ZFP69 (ZFP69 zinc finger protein)
- RAB3IL1 (RAB3A interacting protein like 1)
- NTNG2 (netrin G2)
- FARS2 (phenylalanyl-tRNA synthetase 2, mitochondrial)
- GLB1L (galactosidase beta 1 like)
- CDH11 (cadherin 11)
- SLX9 (SLX9 ribosome biogenesis factor)
- CAGE1 (cancer antigen 1)
- NFE2L3 (NFE2 like bZIP transcription factor 3)
- CENPU (centromere protein U)
- ITGA2 (integrin subunit alpha 2)
- CFAP99 (cilia and flagella associated protein 99)
- GGACT (gamma-glutamylamine cyclotransferase)
- DOLK (dolichol kinase)
- DNAI7 (dynein axonemal intermediate chain 7)
- CD1D (CD1d molecule)
- CFAP276 (cilia and flagella associated protein 276)
- CYGB (cytoglobin)
- RPS21-DT (RPS21 divergent transcript)
- ALDH1A2 (aldehyde dehydrogenase 1 family member A2)
- ATP13A4 (ATPase 13A4)
- ISM2 (isthmin 2)
- RSPH1 (radial spoke head component 1)
- NXPH4 (neurexophilin 4)
- MUC6 (mucin 6, oligomeric mucus/gel-forming (gene/pseudogene))
- SLC5A8 (solute carrier family 5 member 8)
- PTH2 (parathyroid hormone 2)
- NFAM1 (NFAT activating protein with ITAM motif 1)
- GABRA1 (gamma-aminobutyric acid type A receptor subunit alpha1)
- TMEM79 (transmembrane protein 79)
- MYO7A (myosin VIIA)
- ACVRL1 (activin A receptor like type 1)
- LHCGR (luteinizing hormone/choriogonadotropin receptor)
- ATP1A4 (ATPase Na+/K+ transporting subunit alpha 4)
- PSD2 (pleckstrin and Sec7 domain containing 2)
- CLUL1 (clusterin like 1)
- HPD (4-hydroxyphenylpyruvate dioxygenase)
- DES (desmin)
- CD52 (CD52 molecule)
- BCL2L15 (BCL2 like 15)
- BCAS1 (brain enriched myelin associated protein 1)
- F2RL2 (coagulation factor II thrombin receptor like 2)
- SDS (serine dehydratase)
- LRRC26 (leucine rich repeat containing 26)
- SLC13A4 (solute carrier family 13 member 4)
- IL32 (interleukin 32)
- DCAF12L2 (DDB1 and CUL4 associated factor 12 like 2)
- ELAPOR1 (endosome-lysosome associated apoptosis and autophagy regulator 1)
- GCC1 (GRIP and coiled-coil domain containing 1)
- CDH12 (cadherin 12)
- AMIGO2 (adhesion molecule with Ig like domain 2)
- MGAT3 (beta-1,4-mannosyl-glycoprotein 4-beta-N-acetylglucosaminyltransferase)
- TIPIN (TIMELESS interacting protein)
- SAMSN1 (SAM domain, SH3 domain and nuclear localization signals 1)
- ELMOD1 (ELMO domain containing 1)
- HPGD (15-hydroxyprostaglandin dehydrogenase)
- NPB (neuropeptide B)
- SCML1 (Scm polycomb group protein like 1)
- JUNB (JunB proto-oncogene, AP-1 transcription factor subunit)
- MED14 (mediator complex subunit 14)
- STC2 (stanniocalcin 2)
- APBB1 (amyloid beta precursor protein binding family B member 1)
- RAB40B (RAB40B, member RAS oncogene family)
- TMEM132B (transmembrane protein 132B)
- PPARA (peroxisome proliferator activated receptor alpha)
- STUB1 (STIP1 homology and U-box containing protein 1)
- CRTC1 (CREB regulated transcription coactivator 1)
- PCNT (pericentrin)
- TMEM269 (transmembrane protein 269)
- DCHS2 (dachsous cadherin-related 2)
- LYSMD1 (LysM domain containing 1)
- IL34 (interleukin 34)
- DNAJB1 (DnaJ heat shock protein family (Hsp40) member B1)
- POFUT1 (protein O-fucosyltransferase 1)
- POMT1 (protein O-mannosyltransferase 1)
- BCAP29 (B cell receptor associated protein 29)
- DHDH (dihydrodiol dehydrogenase)
- TIMM29 (translocase of inner mitochondrial membrane 29)
- USP2 (ubiquitin specific peptidase 2)
- BEX2 (brain expressed X-linked 2)
- DOCK5 (dedicator of cytokinesis 5)
- SLC43A2 (solute carrier family 43 member 2)
- ZNF652 (zinc finger protein 652)
- RIMS1 (regulating synaptic membrane exocytosis 1)
- PDLIM2 (PDZ and LIM domain 2)
- EFHC2 (EF-hand domain containing 2)
- COPS8 (COP9 signalosome subunit 8)
- LIMD2 (LIM domain containing 2)
- SPG7 (SPG7 matrix AAA peptidase subunit, paraplegin)
- FKBP15 (FKBP prolyl isomerase family member 15)
- LYPD6B (LY6/PLAUR domain containing 6B)
- HIVEP3 (HIVEP zinc finger 3)
- TRAPPC2 (trafficking protein particle complex subunit 2)
- FBXO46 (F-box protein 46)
